Gene list: PHGDH
Species: Homo sapiens
Database: Harmonizome dataset CM4AI KOLF21J CRISPRi Gene Perturbation Atlas
Description: phosphoglycerate dehydrogenase. This gene encodes the enzyme which is involved in the early steps of L-serine synthesis in animal cells. L-serine is required for D-serine and other amino acid synthesis. The enzyme requires NAD/NADH as a cofactor and forms homotetramers for activity. Mutations in this gene have been found in a family with congenital microcephaly, psychomotor retardation and other symptoms. Multiple alternatively spliced transcript variants have been found, however the full-length nature of most are not known. [provided by RefSeq, Aug 2011] (NCBI Entrez Gene Database, 26227)
Set type: gene perturbation
Association: gene-gene perturbation associations by differential expression of gene A following perturbation of gene B
Measurement: gene expression by RNA-seq

Increased expression (208):
IRX5, TMEM176A, TXLNB, GPR12, TNR, PTGER3, PSMA8, LRG1, LRRC72, FRK, FGF10, NXPH3, SKOR2, LPA, UCN, H2BC3, ERMN, UMOD, PDIA2, FGF21, RRAD, MS4A4E, SLC26A4, XAF1, UGT1A9,
IGFL3, OR4M2, OR52A5, PPBP, OR2J2, ZNF804B, SERTM1, MPP4, RNF133, SMCO1, CAPS, AVP, LRRC61, NPIPA8, SPDYE11, CLEC5A, LCN15, LCN12, GMFG, RPL3L, OLIG2, OLIG3, SLC10A6, LOC107986837, AVPR1B,
ST6GALNAC2, TRPC7, RD3, ASB11, KRT86, TNFSF8, DOK7, MCHR2, TLE7, GASK1B, LNC-LBCS, C17orf113, H4C12, LHFPL7, CFAP107, GARIN6, ELOA2, CFAP157, CNTN6, SMCP, GPR132, TAS2R5, HNF4A, NTRK1, TSSK4,
FOXL1, SIX2, FAM187B, LAPTM5, SLC22A11, LOC124906892, FAM153A, SLC12A3, PRR18, APOBEC4, TLR4, LRIT3, OR51B5, VSX2, KLHL30, MYBPHL, FGB, ITGBL1, VAX1, APOB, SIGLEC15, SMIM22, OTOP2, KIF4B, RSAD2,
KMO, FZD1, WDFY4, ACKR1, ACKR3, ABCA10, NUTM2A, LRRC43, DMRT1, HOPX, CHI3L2, TEX19, DNTT, LMOD3, PLA2G4E, KRT222, C11orf91, ITGB3, ZBP1, CNTF, BRDT, CH25H, DNAJB13, TMEM132E, EPO,
GPBAR1, TWIST1, CXorf58, CD33, OR6B1, MMEL1, TCN1, KIF12, NEUROD4, FOXG1, ALLC, ORM2, LHX5, HHIPL2, DDX4, IGLL1, POTEE, BTG4, PTPN7, ZNF768, TPRG1L, PCDHA12, SLC22A4, FKBP3, PRTFDC1,
PDZD11, CLCN1, SPDEF, TNFSF13B, IGF1R, MAP1LC3B2, RTN4, TMEM213, TOE1, GALNT6, PAXBP1, INPP5D, ERCC1, FMO5, AGT, PHF23, NDUFC2, CALHM2, YIPF2, FAM3D, SDSL, ANKRD53, CLIC2, STK36, PFKFB2,
ACSL3, SMIM17, CNR1, TMEM190, SLC16A11, ATF7IP, CFAP53, MYPOP, SNAP29, COX4I1, PSMB3, PCYOX1L, AKIRIN2, RHOG, LIG3, ZNF653, STRA6, DDX59, MIPEP, PACC1, FHAD1, RNF212, KAT8, PLXNB2, SMIM10,
ATG12, DNAJB12, TRPT1, TMEM171, RNASEK, LDAF1, POFUT3, TRIM28

Decreased expression (104):
- GUCY2D (guanylate cyclase 2D, retinal)
- SUSD2 (sushi domain containing 2)
- TUBA4B (tubulin alpha 4b)
- ADGRD1 (adhesion G protein-coupled receptor D1)
- HSD11B1 (hydroxysteroid 11-beta dehydrogenase 1)
- TGFBR2 (transforming growth factor beta receptor 2)
- TTLL4 (tubulin tyrosine ligase like 4)
- MMP26 (matrix metallopeptidase 26)
- MYL3 (myosin light chain 3)
- SLC22A7 (solute carrier family 22 member 7)
- NKPD1 (NTPase KAP family P-loop domain containing 1)
- MMP12 (matrix metallopeptidase 12)
- MANSC4 (MANSC domain containing 4)
- DES (desmin)
- TEX46 (testis expressed 46)
- COA1 (cytochrome c oxidase assembly factor 1)
- FLACC1 (flagellum associated containing coiled-coil domains 1)
- PLCZ1 (phospholipase C zeta 1)
- REP15 (RAB15 effector protein)
- SVEP1 (sushi, von Willebrand factor type A, EGF and pentraxin domain containing 1)
- LOC390937
- ZNF98 (zinc finger protein 98)
- ZBTB47 (zinc finger and BTB domain containing 47)
- KCNJ9 (potassium inwardly rectifying channel subfamily J member 9)
- C17orf107 (chromosome 17 open reading frame 107)
- BTNL2 (butyrophilin like 2)
- FLRT3 (fibronectin leucine rich transmembrane protein 3)
- CCDC27 (coiled-coil domain containing 27)
- CAMK2A (calcium/calmodulin dependent protein kinase II alpha)
- PRH2 (proline rich protein HaeIII subfamily 2)
- KISS1 (KiSS-1 metastasis suppressor)
- AKR7A3 (aldo-keto reductase family 7 member A3)
- ZPBP (zona pellucida binding protein)
- EMILIN1 (elastin microfibril interfacer 1)
- RIIAD1 (regulatory subunit of type II PKA R-subunit domain containing 1)
- GOLGA8K (golgin A8 family member K)
- IRAK2 (interleukin 1 receptor associated kinase 2)
- NPIPB15 (nuclear pore complex interacting protein family member B15)
- TBKBP1 (TBK1 binding protein 1)
- MANSC1 (MANSC domain containing 1)
- MEF2D (myocyte enhancer factor 2D)
- TIPE1 (TNF alpha induced protein 8 like 1)
- FIBP (FGF1 intracellular binding protein)
- PHGDH (phosphoglycerate dehydrogenase)
- VMAC (vimentin type intermediate filament associated coiled-coil protein)
- CREB5 (cAMP responsive element binding protein 5)
- ADARB1 (adenosine deaminase RNA specific B1)
- ZNF517 (zinc finger protein 517)
- NALCN (sodium leak channel, non-selective)
- RUNDC1 (RUN domain containing 1)
- PSMC1 (proteasome 26S subunit, ATPase 1)
- ATXN3 (ataxin 3)
- MAML1 (mastermind like transcriptional coactivator 1)
- CYP19A1 (cytochrome P450 family 19 subfamily A member 1)
- MCM3AP (minichromosome maintenance complex component 3 associated protein)
- PTPRD (protein tyrosine phosphatase receptor type D)
- KDM2A (lysine demethylase 2A)
- KRAS (KRas proto-oncogene, GTPase)
- TIMM8B (translocase of inner mitochondrial membrane 8 homolog B)
- ZNF385B (zinc finger protein 385B)
- NEB (nebulin)
- WDR74 (WD repeat domain 74)
- PEX12 (peroxisomal biogenesis factor 12)
- TMEM82 (transmembrane protein 82)
- SYNE2 (spectrin repeat containing nuclear envelope protein 2)
- TYW2 (tRNA wybutosine-synthesizing protein 2)
- STAG2 (STAG2 cohesin complex component)
- MYO15A (myosin XVA)
- FHL1 (four and a half LIM domains 1)
- EEF1AKMT3 (EEF1A lysine methyltransferase 3)
- PDCD5 (programmed cell death 5)
- RENBP (renin binding protein)
- GPR146 (G protein-coupled receptor 146)
- COL8A2 (collagen type VIII alpha 2 chain)
- RUFY4 (RUN and FYVE domain containing 4)
- GSTM2 (glutathione S-transferase mu 2)
- ZC3H6 (zinc finger CCCH-type containing 6)
- TRIP4 (thyroid hormone receptor interactor 4)
- SRRM5 (serine/arginine repetitive matrix 5)
- PDRG1 (p53 and DNA damage regulated 1)
- C1orf115 (chromosome 1 open reading frame 115)
- PUDP (pseudouridine 5'-phosphatase)
- ECH1 (enoyl-CoA hydratase 1)
- INF2 (inverted formin 2)
- GET4 (guided entry of tail-anchored proteins factor 4)
- CFAP73 (cilia and flagella associated protein 73)
- TRMT44 (tRNA methyltransferase 44 homolog)
- RPS16 (ribosomal protein S16)
- FAM178B (family with sequence similarity 178 member B)
- MINDY4B (MINDY family member 4B)
- SPNS2 (SPNS lysolipid transporter 2, sphingosine-1-phosphate)
- ARMC1 (armadillo repeat containing 1)
- RDH16 (retinol dehydrogenase 16)
- ANO3 (anoctamin 3)
- UBQLN2 (ubiquilin 2)
- USP38 (ubiquitin specific peptidase 38)
- RXRB (retinoid X receptor beta)
- P4HTM (prolyl 4-hydroxylase, transmembrane)
- PABPC5 (poly(A) binding protein cytoplasmic 5)
- ITPR1 (inositol 1,4,5-trisphosphate receptor type 1)
- GALNT13 (polypeptide N-acetylgalactosaminyltransferase 13)
- TMEM43 (transmembrane protein 43)
- PKD2L2 (polycystin 2 like 2, transient receptor potential cation channel)
- ADAMTS6 (ADAM metallopeptidase with thrombospondin type 1 motif 6)
